Gene set: AB-51-WV08_0.01uM
Species: Homo sapiens
Database: Harmonizome dataset NIBR DRUG-seq U2OS MoA Box Gene Expression Profiles
Description: Dose=0.01uM, GW9508, Free Fatty Acid Receptor 1 (FFAR1;FFAR1 agonist;GPR40) Agonists targeting FFAR1 (Novartis, 11595431)
Link: https://pubchem.ncbi.nlm.nih.gov/compound/11595431
Set type: drug perturbation
Association: gene-drug perturbation associations by differential expression of gene following drug perturbation
Measurement: gene expression by RNA-seq

Increased expression (6):
RPLP1, BLVRB, NDUFAF8, COX7C, RPS15A, RPS7

Decreased expression (3):
TTYH3, HAUS8, DHRS7
